Organism: Homo sapiens
Source: Harmonizome dataset LINCS L1000 CMAP Chemical Perturbation Consensus Signatures
Set type: small molecule perturbation
Association: gene-small molecule associations by differential expression of gene following small molecule perturbation
Measurement: gene expression by L1000 assay

Increased expression (244):
RPS15 MSRA RPS15A RPS14 C7 LGMN PCCA SHBG XPNPEP2 G0S2 PTH1R PTRH2 RNASE1 ATP5PO OGDHL RPS13 CYP4F2 ALDOB IL16 MFAP4 MMP8 PTPRO RPA3 CYP4A11 HSD17B11
RHOB MMP2 UTP11 USP14 SNRPG COXFA4 EIF2S1 RGL1 PPP1R12B SREK1IP1 NDUFAB1 PARL NDUFB5 COLEC11 SLC25A11 SUCLG1 ETV1 FAM162A DNASE1L3 ACTR10 GPN1 MRPS22 C1orf54 RPS21 GMFG
TIMM9 ATP5MJ TLR6 CLDN5 RNPS1 NRG1 ATP5PB FRG1 RPS3A FOLR2 ACACB FAM66D MYH11 PROX1 ADCYAP1 MASP2 NRIP2 NAT8B GINS2 COX6B1 ADCY3 COQ9 GALNT11 FABP1 CXCL3
STAMBP CHMP3 ATRAID SFN ARPC5L BMX SLC25A30 TNIP3 LY6G6D GCA PPIC NDN MRPS15 VDAC3 IFNAR1 UMPS FPR1 PHC2 FNTA CLEC3B RFC4 MMP9 NPHS2 NOL11 GRM1
GABRA1 NFU1 MGP CDK1 NDUFC1 TINAGL1 PCDHB11 PRM2 FGGY PCDHB13 NUP54 MRPL20 FSCN3 COX7A2 NDUFAF4 ECT2 ENOSF1 EMILIN1 DPEP1 SLC12A3 LYRM9 SRBD1 COX4I1 KRTAP2-4 BHMT2
MYOZ3 GABRR2 FBLN5 AFM HCCS TRAPPC3 CALD1 ZNF221 HTR2A HSD11B1 SOD3 ELK3 ZSWIM1 CCIN SLC5A2 COPS4 NPY5R DEFA5 KLF2 GAB1 GPX2 KLHDC4 PFDN4 CHRDL1 COX7C
TNFRSF13B KCNJ9 SHISAL1 TMEM260 POLR2H FCAR ACKR1 TPM1 COL3A1 ZNF835 DHODH POP4 PKD1L1-AS1 CRYBB1 NXF3 NENF PLSCR4 GRIN2A CCDC85B CCT8L2 PCK1 SPTB GPR20 CLSPN MMP12
LYVE1 PIGK CYP26B1 AOC1 PRKCE CCL21 LILRB5 NELL1 C3AR1 SASH3 SPARCL1 IL33 OPCML BPI LAMTOR5 TWF2 SCAND1 ELK4 GNG11 NTAN1 SLC22A6 ADGRE2 ICAM3 SNX4 EPPIN
KRT33A GALNT8 VSIG4 ETNK2 LAMB1 PRRX1 RXYLT1 MRPL11 SLC2A8 COL4A4 DPT G6PC1 MS4A4A MARCHF1 SMARCE1 RWDD1 IER3 CCR1 RNF170 MYL12A PDE2A CCL19 GLYAT PTPRCAP CCDC177
TMBIM4 UBE2I FZD1 PTGIS COPS3 HPF1 PCDHGB4 FCGRT SLC7A10 SLC10A3 TYMS COMMD8 TMEM11 PSMA7 ATF5 PSMB2 SNX2 KIAA1614 ZWINT

Decreased expression (209):
EVL, ZNF331, EPRS1, GNRH1, NLRP2, CFAP44, ITPR2, PKD1P1, CLN3, LRAT, AHCYL2, UBE4A, REPS1, PDCD4, MAGEA4, ACSBG1, KLF8, IL2RG, KATNIP, SLC7A1, CDK2, TYK2, HSD17B4, HMBOX1, SLC38A1,
GOLGA2P5, NAA16, AMBN, RBCK1, COBL, TCEA1, CLEC16A, PHLPP1, TAS2R7, ZNF250, BMP1, CELSR1, SGMS1, RALGPS1, SEMA4A, NONO, HDGF, SLC1A2, CSNK2A1, DENND1C, PRR14, ROR1, TRAK1, IL9, DOLPP1,
EPHB6, RPGR, DNASE2B, UPF2, SCTR, SLAMF1, PCNX2, PPME1, TRIM24, UNC119B, ENTREP1, RAPGEF2, HBS1L, PPT2, RELB, KANK1, PTTG1IP, ZCCHC2, CD44, CAPG, SMR3B, NPAS3, RNF10, LINC01278, RASGRP1,
ADAR, AACS, ASAP3, SIK3, GLUD2, TAPBP, FOCAD, ATF7IP, NR4A3, RPN2, SPOCK2, OAT, SLC11A2, EEF1A1, LPAR3, ZNF16, ATF4, NPIPA1, ALDH2, PATJ, ARF1, ZNF37BP, CCNA1, RBM39, ALDH5A1,
MARS1, PGGHG, MBOAT7, FOSL2, KDM4C, ADCY2, ST6GALNAC4, SYBU, CCT3, ZNF83, HSD3B1, FOXN3, CPLANE1, SLC29A3, NKTR, ANKRD36, METTL25B, REC8, DMD, NPHP4, LRIG1, NCAPD2, NDC1, ATP2A2, MYH10,
TESK2, PPIB, TADA2A, PAK3, OGFOD2, USP3, DZANK1, TACC2, SLC22A3, ADCY7, PLEKHS1, ATP5F1B, LSS, MAGEA10, CNNM4, HNRNPA1, EPS15L1, DNM1, C22orf46P, PILRB, BLTP3B, ZNF211, VPS13B, FABP7, ANK1,
SCAF4, SNX16, MEN1, ZNF335, ERBB3, GLUD1, SLC22A4, ANKZF1, ODAM, PITPNA, TNFSF11, AP3B2, HTATIP2, PABPC3, KCNMB3, SORBS2, RPL27A, TRIM62, IL3, PCNT, SLC7A5, EGLN3, NR4A2, ATG2B, ACLY,
TIAL1, SNHG14, TAL1, DOCK9, SAP30L-AS1, CS, ZNF34, LRRC8E, NEBL, CTPS2, PDE4DIP, CDK5RAP3, BTNL2, GSPT1, PLEKHB1, FAM174B, AKR1B1, ARFGEF1, RNPEP, SCRN1, CAPRIN2, TMEM255A, ACACA, TESMIN, LY6G5C,
FARP2, DXO, ATXN2L, SETD1A, PIDD1, SEC31A, DYNC2H1, CATSPERB, HCRTR1

Set: BRD-K35780971
